Organism: Homo sapiens
Source: Harmonizome dataset LINCS L1000 CMAP Signatures of Differentially Expressed Genes for Small Molecules
Set type: small molecule perturbation
Association: gene-small molecule associations by differential expression of gene following small molecule perturbation
Measurement: gene expression by L1000 assay

Increased expression (68):
- S100P (S100 calcium binding protein P)
- EGR3 (early growth response 3)
- FBLN1 (fibulin 1)
- COL5A2 (collagen type V alpha 2 chain)
- FADS1 (fatty acid desaturase 1)
- RBPMS (RNA binding protein, mRNA processing factor)
- CCPG1 (cell cycle progression 1)
- BASP1 (brain abundant membrane attached signal protein 1)
- ANK2 (ankyrin 2)
- 1060P11.3
- SLC19A2 (solute carrier family 19 member 2)
- MFHAS1 (multifunctional ROCO family signaling regulator 1)
- BST2 (bone marrow stromal cell antigen 2)
- MMP7 (matrix metallopeptidase 7)
- CPVL (carboxypeptidase vitellogenic like)
- TLE4 (TLE family member 4, transcriptional corepressor)
- MEIS1 (Meis homeobox 1)
- QKI (QKI, KH domain containing RNA binding)
- KRT7 (keratin 7)
- NBN (nibrin)
- KDM5D (lysine demethylase 5D)
- DMXL2 (Dmx like 2)
- TUSC3 (tumor suppressor candidate 3)
- LY75 (lymphocyte antigen 75)
- SLC2A3 (solute carrier family 2 member 3)
- SVIL (supervillin)
- HEG1 (heart development protein with EGF like domains 1)
- TMX4 (thioredoxin related transmembrane protein 4)
- FGL2 (fibrinogen like 2)
- CTSS (cathepsin S)
- TYMP (thymidine phosphorylase)
- PLAGL1 (PLAG1 like zinc finger 1)
- TNFSF10 (TNF superfamily member 10)
- JAG1 (jagged canonical Notch ligand 1)
- CDC42BPA (CDC42 binding protein kinase alpha)
- HSPB8 (heat shock protein family B (small) member 8)
- BICC1 (BicC family RNA binding protein 1)
- RBM47 (RNA binding motif protein 47)
- PLAT (plasminogen activator, tissue type)
- INTS3 (integrator complex subunit 3)
- FABP4 (fatty acid binding protein 4)
- TLR4 (toll like receptor 4)
- OGFRL1 (opioid growth factor receptor like 1)
- CCNE2 (cyclin E2)
- GSN (gelsolin)
- LIMCH1 (LIM and calponin homology domains 1)
- ANXA5 (annexin A5)
- C5AR1 (complement C5a receptor 1)
- CSF2RB (colony stimulating factor 2 receptor subunit beta)
- ETV1 (ETS variant transcription factor 1)
- STAT1 (signal transducer and activator of transcription 1)
- ANXA3 (annexin A3)
- F13A1 (coagulation factor XIII A chain)
- FBXL5 (F-box and leucine rich repeat protein 5)
- SLC27A3 (solute carrier family 27 member 3)
- CITED2 (Cbp/p300 interacting transactivator with ED-rich tail 2)
- FBP1 (fructose-bisphosphatase 1)
- RCN1 (reticulocalbin 1)
- TNS3 (tensin 3)
- APOBEC3B (apolipoprotein B mRNA editing enzyme catalytic subunit 3B)
- HBD (hemoglobin subunit delta)
- CMAHP (cytidine monophospho-N-acetylneuraminic acid hydroxylase, pseudogene)
- PBX1 (PBX homeobox 1)
- NR2F2 (nuclear receptor subfamily 2 group F member 2)
- C2CD2 (C2 calcium dependent domain containing 2)
- PLCB1 (phospholipase C beta 1)
- EPB41L3 (erythrocyte membrane protein band 4.1 like 3)
- WDR19 (WD repeat domain 19)

Decreased expression (47):
- ADIRF (adipogenesis regulatory factor)
- C6orf62 (chromosome 6 open reading frame 62)
- CA12 (carbonic anhydrase 12)
- CAMK2N1 (calcium/calmodulin dependent protein kinase II inhibitor 1)
- CCL20 (C-C motif chemokine ligand 20)
- CD24 (CD24 molecule)
- CDC42 (cell division cycle 42)
- COL6A1 (collagen type VI alpha 1 chain)
- DNTT (DNA nucleotidylexotransferase)
- EIF5A (eukaryotic translation initiation factor 5A)
- ENO1 (enolase 1)
- FCGBP (Fc gamma binding protein)
- FKSG49 (hepatocellular carcinoma-associated antigen HCA25b)
- FST (follistatin)
- GPM6B (glycoprotein M6B)
- GUSBP3 (GUSB pseudogene 3)
- HP (haptoglobin)
- ID2 (inhibitor of DNA binding 2)
- IFRD2 (interferon related developmental regulator 2)
- IGFBP2 (insulin like growth factor binding protein 2)
- IKZF1 (IKAROS family zinc finger 1)
- IPO13 (importin 13)
- ITGA6 (integrin subunit alpha 6)
- KLHL24 (kelch like family member 24)
- KRT5 (keratin 5)
- MT1E (metallothionein 1E)
- MUC2 (mucin 2, oligomeric mucus/gel-forming)
- NDRG2 (NDRG family member 2)
- NEAT1 (nuclear paraspeckle assembly transcript 1)
- OXA1L (OXA1L mitochondrial inner membrane insertase)
- PAX5 (paired box 5)
- PLK1 (polo like kinase 1)
- PSMD2 (proteasome 26S subunit ubiquitin receptor, non-ATPase 2)
- PTPRO (protein tyrosine phosphatase receptor type O)
- SCGB1A1 (secretoglobin family 1A member 1)
- SERPINA3 (serpin family A member 3)
- SERPINA5 (serpin family A member 5)
- SLC39A8 (solute carrier family 39 member 8)
- STEAP1 (STEAP family member 1)
- TF (transferrin)
- TFPI2 (tissue factor pathway inhibitor 2)
- TGFBR2 (transforming growth factor beta receptor 2)
- THBS1 (thrombospondin 1)
- VEGFA (vascular endothelial growth factor A)
- YWHAE (tyrosine 3-monooxygenase/tryptophan 5-monooxygenase activation protein epsilon)
- ZNF586 (zinc finger protein 586)
- ZNF91 (zinc finger protein 91)

Gene list: BRD-K43245338_-666_HEPG2_6.0_h_10.0_um
